CPC015 MCF7 24H-daunorubicin hydrochloride-10.0
Homo sapiens, Enrichr library LINCS L1000 Chem Pert

Set type: genes differentially expressed after treatment with a drug or compound
Resource: https://clue.io/

Up-regulated or higher (84):
ABCC6, ACAA2, ADAM17, ADSL, AGER, ALDH6A1, ARHGAP19, ASAP2, ASS1, ATRAID, BBIP1, BRD4, C2CD2L, CA4, CALU, CCND1, CCND2, CHN1, CLCNKB, COPE, COPZ1, CTNNA1, CYP1A2, DDX28, DICER1,
DOCK9, DPT, DTL, DTX2, EPB41L1, GPRASP3, GZMK, HAX1, HBB, HDAC6, HOOK2, HUS1, IFT122, IFT20, IGF2R, IGFALS, IL27RA, IPPK, JAG1, KDM4A, KIF22, KNL1, LDHC, LEPR, LIG3,
LOX, LRP3, MAP2K2, MEIS3P1, MPP3, MSX1, MT1G, MTCL1, MTMR7, NBR1, NCR3, NEU2, NOX4, NPR2, NPR3, NR4A2, NUP42, OGT, OLFML2B, OPRPN, PAH, PDE4DIP, PKP3, PRPF18, PTMA,
PTPRC, RRAGA, SEC63, SMC3, TAF1D, TGFB2, ULK2, ZNF512B, ZNF821

Down-regulated or lower (130):
- ABCD2 (ATP binding cassette subfamily D member 2)
- ABCF1 (ATP binding cassette subfamily F member 1)
- ACAT1 (acetyl-CoA acetyltransferase 1)
- ADCK2 (aarF domain containing kinase 2)
- AGK (acylglycerol kinase)
- AGRP (agouti related neuropeptide)
- ALDOC (aldolase, fructose-bisphosphate C)
- APEH (acylaminoacyl-peptide hydrolase)
- ARG2 (arginase 2)
- ARHGAP28 (Rho GTPase activating protein 28)
- ARHGAP44 (Rho GTPase activating protein 44)
- ARHGEF12 (Rho guanine nucleotide exchange factor 12)
- ARID4B (AT-rich interaction domain 4B)
- ARID5B (AT-rich interaction domain 5B)
- ARIH2 (ariadne RBR E3 ubiquitin protein ligase 2)
- ARPC2 (actin related protein 2/3 complex subunit 2)
- ARRB2 (arrestin beta 2)
- ASMT (acetylserotonin O-methyltransferase)
- ATP2A3 (ATPase sarcoplasmic/endoplasmic reticulum Ca2+ transporting 3)
- ATP2C1 (ATPase secretory pathway Ca2+ transporting 1)
- ATP6V1C1 (ATPase H+ transporting V1 subunit C1)
- ATP6V1D (ATPase H+ transporting V1 subunit D)
- ATP9A (ATPase phospholipid transporting 9A)
- AUH (AU RNA binding methylglutaconyl-CoA hydratase)
- BIN3-IT1 (BIN3 intronic transcript 1)
- C2CD2 (C2 calcium dependent domain containing 2)
- CA12 (carbonic anhydrase 12)
- CALCOCO1 (calcium binding and coiled-coil domain 1)
- CALM1 (calmodulin 1)
- CAPNS1 (calpain small subunit 1)
- CAPRIN1 (cell cycle associated protein 1)
- CARMIL1 (capping protein regulator and myosin 1 linker 1)
- CASP10 (caspase 10)
- CCDC33 (coiled-coil domain containing 33)
- CCDC40 (coiled-coil domain 40 molecular ruler complex subunit)
- CCDC88C (coiled-coil and HOOK domain protein 88C)
- CCND3 (cyclin D3)
- CCNL1 (cyclin L1)
- CCNT2 (cyclin T2)
- CD180 (CD180 molecule)
- CD3G (CD3 gamma subunit of T-cell receptor complex)
- CD4 (CD4 molecule)
- CD6 (CD6 molecule)
- CD7 (CD7 molecule)
- CD86 (CD86 molecule)
- CD8A (CD8 subunit alpha)
- CENPC (centromere protein C)
- CENPN (centromere protein N)
- CHD3 (chromodomain helicase DNA binding protein 3)
- CIAO3 (cytosolic iron-sulfur assembly component 3)
- CNOT4 (CCR4-NOT transcription complex subunit 4)
- COL6A1 (collagen type VI alpha 1 chain)
- CPNE3 (copine 3)
- CREB1 (cAMP responsive element binding protein 1)
- CREBBP (CREB binding lysine acetyltransferase)
- CSF3 (colony stimulating factor 3)
- CTNND1 (catenin delta 1)
- CYP27B1 (cytochrome P450 family 27 subfamily B member 1)
- DBP (D-box binding PAR bZIP transcription factor)
- DCP1A (decapping mRNA 1A)
- DCPS (decapping enzyme, scavenger)
- DDX19A (DEAD-box helicase 19A)
- DECR1 (2,4-dienoyl-CoA reductase 1)
- DNAJA3 (DnaJ heat shock protein family (Hsp40) member A3)
- DNALI1 (dynein axonemal light intermediate chain 1)
- EDNRB (endothelin receptor type B)
- EED (embryonic ectoderm development)
- EGFR (epidermal growth factor receptor)
- EID1 (EP300 interacting inhibitor of differentiation 1)
- ELF5 (E74 like ETS transcription factor 5)
- EML3 (EMAP like 3)
- FAM13A (family with sequence similarity 13 member A)
- FAR2 (fatty acyl-CoA reductase 2)
- FBRS (fibrosin)
- FBXO11 (F-box protein 11)
- FBXO9 (F-box protein 9)
- FFAR3 (free fatty acid receptor 3)
- FGFR2 (fibroblast growth factor receptor 2)
- FOXA2 (forkhead box A2)
- FOXN1 (forkhead box N1)
- GALNT2 (polypeptide N-acetylgalactosaminyltransferase 2)
- GALNT7 (polypeptide N-acetylgalactosaminyltransferase 7)
- GFI1B (growth factor independent 1B transcriptional repressor)
- GGTLC2 (gamma-glutamyltransferase light chain 2)
- GNPAT (glyceronephosphate O-acyltransferase)
- GNPDA1 (glucosamine-6-phosphate deaminase 1)
- GPX7 (glutathione peroxidase 7)
- HADHA (hydroxyacyl-CoA dehydrogenase trifunctional multienzyme complex subunit alpha)
- HAND2 (heart and neural crest derivatives expressed 2)
- HDGFL3 (HDGF like 3)
- HIF1AN (hypoxia inducible factor 1 subunit alpha inhibitor)
- HIKESHI (heat shock protein nuclear import factor hikeshi)
- ICAM3 (intercellular adhesion molecule 3)
- IPO13 (importin 13)
- IQGAP1 (IQ motif containing GTPase activating protein 1)
- JADE2 (jade family PHD finger 2)
- KAT6A (lysine acetyltransferase 6A)
- KIF14 (kinesin family member 14)
- KLF9 (KLF transcription factor 9)
- LIPA (lipase A, lysosomal acid type)
- LMTK1 (lemur tail kinase 1)
- MAP2K5 (mitogen-activated protein kinase kinase 5)
- METRN (meteorin, glial cell differentiation regulator)
- MNAT1 (MNAT1 component of CDK activating kinase)
- MOG (myelin oligodendrocyte glycoprotein)
- MZF1 (myeloid zinc finger 1)
- NNT (nicotinamide nucleotide transhydrogenase)
- NUP93 (nucleoporin 93)
- NUSAP1 (nucleolar and spindle associated protein 1)
- P2RY13 (purinergic receptor P2Y13)
- PAK6 (p21 (RAC1) activated kinase 6)
- PHGDH (phosphoglycerate dehydrogenase)
- PSMD2 (proteasome 26S subunit ubiquitin receptor, non-ATPase 2)
- RAB11B (RAB11B, member RAS oncogene family)
- RAB3GAP1 (RAB3 GTPase activating protein catalytic subunit 1)
- SCP2 (sterol carrier protein 2)
- SGCB (sarcoglycan beta)
- SKIC2 (SKI2 subunit of superkiller complex)
- SLC25A14 (solute carrier family 25 member 14)
- SMNDC1 (survival motor neuron domain containing 1)
- SORBS3 (sorbin and SH3 domain containing 3)
- SPAG7 (sperm associated antigen 7)
- STAT5B (signal transducer and activator of transcription 5B)
- TCEA2 (transcription elongation factor A2)
- TMCO1 (transmembrane and coiled-coil domains 1)
- TMEM97 (transmembrane protein 97)
- TSR3 (TSR3 ribosome maturation factor)
- USP14 (ubiquitin specific peptidase 14)
- ZC2HC1C (zinc finger C2HC-type containing 1C)
- ZNF586 (zinc finger protein 586)
